# CRCGN010_HEPG2_24H:H11

Organism: Homo sapiens
Source: Harmonizome dataset Carcinogenome Chemical Perturbation Carcinogenicity Signatures
Set type: small molecule perturbation
Association: gene-small molecule perturbation associations by differential expression of gene following small molecule perturbation
Measurement: gene expression by L1000 assay

triclosan 2.5 um perturbation at 24 h in HEPG2 (Carcinogenome)

Increased expression (36):
MAMLD1 ADGRE5 NOTCH1 HERC6 MYLK INPP4B KLHL21 NR1H2 MEST VPS28 ABCC5 ATP11B PPARG GPER1 BPHL SOCS2 P4HTM NOL3 CEBPD CORO1A MSRA AMDHD2 PIH1D1 HSPA12A RPP38
MAP3K4 WDR7 ECT2 PNKP ERI2 IFIT1 GLOD4 RSAD2 DDX60 VGLL4 FMNL3

Decreased expression (34):
PCNA, HSD17B11, TLR4, SLC35F2, GNAS, NRIP1, VDAC1, PLEKHJ1, LDHD, ZNF586, DNM1L, DDX3Y, YTHDF1, EIF5, CNDP2, ZMIZ1, FASTKD5, CDC25B, HERPUD1, CAB39, RFC2, TCTN1, IARS2, PCDHB12, CASP3,
OXA1L, SNRNP35, DUSP6, SESN1, HMGCS1, PKIG, LOC100533997, CIAPIN1, FHL2
